Organism: Homo sapiens
Source: Enrichr library LINCS L1000 Chem Pert
Set type: genes differentially expressed after treatment with a drug or compound
Resource: https://clue.io/

Up-regulated or higher (71):
CENPS, ABCA6, CCL18, EDA, ASMT, STUM, AAK1, PRCP, COQ8A, MNAT1, ARHGAP35, LOC644450, SMNDC1, DNTTIP2, CXCR3, CCDC59, REX1BD, ADRA2A, VCAN, NOP14-AS1, NEU2, CEP131, RBM15B, SPEN, STX1A,
GORASP2, ADH5, HSD17B11, C11orf71, CAV1, ECD, DPM2, CXCL13, C1QB, BCR, CACNG4, EPS8L1, ADCY2, AP2S1, ATP2B3, FDFT1, ERBB3, FASTKD5, ELOC, C1QA, DDX17, ABCA5, GYS1, COL11A1, RAC2,
BCL7A, CACNG5, TRIM13, ANP32A, HUS1, BMP3, HEMK1, APEH, PGRMC1, ASRGL1, ADRA2B, TSKU, CRTC3, CCT8, TBC1D1, EBF2, ANKRA2, HINT1, CHRNG, NRF1, UBE2C

Down-regulated or lower (43):
- ABHD5 (abhydrolase domain containing 5, lysophosphatidic acid acyltransferase)
- ADA (adenosine deaminase)
- ADRA1A (adrenoceptor alpha 1A)
- ALDH3B1 (aldehyde dehydrogenase 3 family member B1)
- ALDOA (aldolase, fructose-bisphosphate A)
- ATG3 (autophagy related 3)
- BABAM2 (BRISC and BRCA1 A complex member 2)
- BAX (BCL2 associated X, apoptosis regulator)
- BPHL (biphenyl hydrolase like)
- BTF3P11 (basic transcription factor 3 pseudogene 11)
- BTN3A1 (butyrophilin subfamily 3 member A1)
- CALM1 (calmodulin 1)
- CCKBR (cholecystokinin B receptor)
- CDK7 (cyclin dependent kinase 7)
- CHGA (chromogranin A)
- CLTB (clathrin light chain B)
- COG7 (component of oligomeric golgi complex 7)
- CYP1A2 (cytochrome P450 family 1 subfamily A member 2)
- EHD1 (EH domain containing 1)
- EML3 (EMAP like 3)
- EPOR (erythropoietin receptor)
- FBXW12 (F-box and WD repeat domain containing 12)
- GARRE1 (granule associated Rac and RHOG effector 1)
- GNRHR (gonadotropin releasing hormone receptor)
- GPRASP3 (G protein-coupled receptor associated sorting protein family member 3)
- HCG4B (HLA complex group 4B)
- HOPX (HOP homeobox)
- HSPH1 (heat shock protein family H (Hsp110) member 1)
- IFT81 (intraflagellar transport 81)
- IGHM (immunoglobulin heavy constant mu)
- JMJD7 (jumonji domain containing 7)
- KAZN (kazrin, periplakin interacting protein)
- KIAA0319L (KIAA0319 like)
- LMX1B (LIM homeobox transcription factor 1 beta)
- MACF1 (microtubule actin crosslinking factor 1)
- OR10J1 (olfactory receptor family 10 subfamily J member 1)
- PCM1 (pericentriolar material 1)
- PPP2R2D (protein phosphatase 2 regulatory subunit Bdelta)
- SNHG20 (small nucleolar RNA host gene 20)
- TDRD3 (tudor domain containing 3)
- TRIB1 (tribbles pseudokinase 1)
- TRIB3 (tribbles pseudokinase 3)
- VAMP1 (vesicle associated membrane protein 1)

Gene set: CPC014 HA1E 6H-s1118-10.0
